Set: Ataluren_COLO 205
Species: Homo sapiens
Database: Harmonizome dataset Tahoe Therapeutics Tahoe 100M Perturbation Atlas
Description: Ataluren perturbation in COLO 205 cell line (Tahoe Therapeutics)
Set type: drug perturbation
Association: gene-drug perturbation associations by differential expression of gene following drug perturbation
Measurement: gene expression by RNA-seq

Increased expression (100):
- NDRG1 (N-myc downstream regulated 1)
- ZMYND8 (zinc finger MYND-type containing 8)
- ERRFI1 (ERBB receptor feedback inhibitor 1)
- H1-0 (H1.0 linker histone)
- SYNE2 (spectrin repeat containing nuclear envelope protein 2)
- DNAJC15 (DnaJ heat shock protein family (Hsp40) member C15)
- P4HA1 (prolyl 4-hydroxylase subunit alpha 1)
- SFTPA2 (surfactant protein A2)
- MBNL2 (muscleblind like splicing regulator 2)
- PHF3 (PHD finger protein 3)
- CCNL1 (cyclin L1)
- SPATA13 (spermatogenesis associated 13)
- SPTBN1 (spectrin beta, non-erythrocytic 1)
- ZKSCAN1 (zinc finger with KRAB and SCAN domains 1)
- NCKAP5 (NCK associated protein 5)
- RBM39 (RNA binding motif protein 39)
- MACC1 (MET transcriptional regulator MACC1)
- CYP3A5 (cytochrome P450 family 3 subfamily A member 5)
- ATP1B1 (ATPase Na+/K+ transporting subunit beta 1)
- N4BP2L2 (NEDD4 binding protein 2 like 2)
- SAMD4A (sterile alpha motif domain containing 4A)
- GRK3 (G protein-coupled receptor kinase 3)
- DSCAM (DS cell adhesion molecule)
- MYH9 (myosin heavy chain 9)
- RAB6A (RAB6A, member RAS oncogene family)
- ZMYM2 (zinc finger MYM-type containing 2)
- PADI1 (peptidyl arginine deiminase 1)
- SREBF2 (sterol regulatory element binding transcription factor 2)
- MAP3K20 (mitogen-activated protein kinase kinase kinase 20)
- TMED2 (transmembrane p24 trafficking protein 2)
- PATJ (PATJ crumbs cell polarity complex component)
- SNTB1 (syntrophin beta 1)
- PRELID2 (PRELI domain containing 2)
- USP54 (ubiquitin specific peptidase 54)
- PRRC2C (proline rich coiled-coil 2C)
- BHLHE40 (basic helix-loop-helix family member e40)
- RAD51B (RAD51 paralog B)
- PGK1 (phosphoglycerate kinase 1)
- TXNIP (thioredoxin interacting protein)
- ELOF1 (elongation factor 1)
- GOLGA2 (golgin A2)
- MORF4L1 (mortality factor 4 like 1)
- SQSTM1 (sequestosome 1)
- USP9X (ubiquitin specific peptidase 9 X-linked)
- GOLGB1 (golgin B1)
- OARD1 (O-acyl-ADP-ribose deacylase 1)
- CTSB (cathepsin B)
- PTEN (phosphatase and tensin homolog)
- SRRM2 (serine/arginine repetitive matrix 2)
- RNF149 (ring finger protein 149)
- PPARGC1A (PPARG coactivator 1 alpha)
- YWHAZ (tyrosine 3-monooxygenase/tryptophan 5-monooxygenase activation protein zeta)
- APOL2 (apolipoprotein L2)
- DST (dystonin)
- MLEC (malectin)
- BRWD3 (bromodomain and WD repeat domain containing 3)
- TSC22D2 (TSC22 domain family member 2)
- BTBD9 (BTB domain containing 9)
- LURAP1L (leucine rich adaptor protein 1 like)
- OCLN (occludin)
- MYO10 (myosin X)
- FOXO3 (forkhead box O3)
- KMT2C (lysine methyltransferase 2C)
- RBM26 (RNA binding motif protein 26)
- ZNF395 (zinc finger protein 395)
- NAMPT (nicotinamide phosphoribosyltransferase)
- TNRC6B (trinucleotide repeat containing adaptor 6B)
- KDM3A (lysine demethylase 3A)
- PCK1 (phosphoenolpyruvate carboxykinase 1)
- AVL9 (AVL9 cell migration associated)
- ARHGAP5 (Rho GTPase activating protein 5)
- CPEB4 (cytoplasmic polyadenylation element binding protein 4)
- BCLAF1 (BCL2 associated transcription factor 1)
- PLAUR (plasminogen activator, urokinase receptor)
- FNIP1 (folliculin interacting protein 1)
- KMT2E (lysine methyltransferase 2E (inactive))
- GBP2 (guanylate binding protein 2)
- ATP11B (ATPase phospholipid transporting 11B (putative))
- SYT1 (synaptotagmin 1)
- DDIT3 (DNA damage inducible transcript 3)
- DHFR (dihydrofolate reductase)
- DIS3 (DIS3 exosome endoribonuclease and 3'-5' exoribonuclease)
- ARRDC3 (arrestin domain containing 3)
- GPCPD1 (glycerophosphocholine phosphodiesterase 1)
- KLF5 (KLF transcription factor 5)
- CSTB (cystatin B)
- PTP4A2 (protein tyrosine phosphatase 4A2)
- HNRNPUL1 (heterogeneous nuclear ribonucleoprotein U like 1)
- EFHD2 (EF-hand domain family member D2)
- RAPH1 (Ras association (RalGDS/AF-6) and pleckstrin homology domains 1)
- UBE2H (ubiquitin conjugating enzyme E2 H)
- SP3 (Sp3 transcription factor)
- ZBTB20 (zinc finger and BTB domain containing 20)
- TAOK3 (TAO kinase 3)
- PRP4K (pre-mRNA processing factor kinase PRP4K)
- COPG1 (coat protein complex I subunit gamma 1)
- ARL5B (ARF like GTPase 5B)
- DENND4C (DENN domain containing 4C)
- CUL3 (cullin 3)
- SLK (STE20 like kinase)

Decreased expression (100):
- UBC (ubiquitin C)
- HSPA5 (heat shock protein family A (Hsp70) member 5)
- GAPDH (glyceraldehyde-3-phosphate dehydrogenase)
- LCN2 (lipocalin 2)
- PKM (pyruvate kinase M1/2)
- B2M (beta-2-microglobulin)
- PTMA (prothymosin alpha)
- GMDS (GDP-mannose 4,6-dehydratase)
- AHNAK (AHNAK nucleoprotein)
- EPSTI1 (epithelial stromal interaction 1)
- P4HB (prolyl 4-hydroxylase subunit beta)
- MX1 (MX dynamin like GTPase 1)
- LYZ (lysozyme)
- IFI6 (interferon alpha inducible protein 6)
- RUNX1 (RUNX family transcription factor 1)
- TPT1 (tumor protein, translationally-controlled 1)
- ACTG1 (actin gamma 1)
- MX2 (MX dynamin like GTPase 2)
- RNF213 (ring finger protein 213)
- POTEF (POTE ankyrin domain family member F)
- CTNNA1 (catenin alpha 1)
- RPS6 (ribosomal protein S6)
- HLA-B (major histocompatibility complex, class I, B)
- HSP90B1 (heat shock protein 90 beta family member 1)
- ARHGAP26 (Rho GTPase activating protein 26)
- FOS (Fos proto-oncogene, AP-1 transcription factor subunit)
- PRKCA (protein kinase C alpha)
- PDIA4 (protein disulfide isomerase family A member 4)
- JUN (Jun proto-oncogene, AP-1 transcription factor subunit)
- HSP90AA1 (heat shock protein 90 alpha family class A member 1)
- FNDC3B (fibronectin type III domain containing 3B)
- PDIA3 (protein disulfide isomerase family A member 3)
- HLA-C (major histocompatibility complex, class I, C)
- RIGI (RNA sensor RIG-I)
- LRCH1 (leucine rich repeats and calponin homology domain containing 1)
- PARP14 (poly(ADP-ribose) polymerase family member 14)
- RPS27A (ribosomal protein S27a)
- STS (steroid sulfatase)
- TMSB10 (thymosin beta 10)
- PERP (p53 apoptosis effector related to PMP22)
- EXT1 (exostosin glycosyltransferase 1)
- SP100 (SP100 nuclear body protein)
- VMP1 (vacuole membrane protein 1)
- WSB1 (WD repeat and SOCS box containing 1)
- ENO1 (enolase 1)
- PLA2G2A (phospholipase A2 group IIA)
- DDX60L (DExD/H-box 60 like)
- EIF4A1 (eukaryotic translation initiation factor 4A1)
- FTL (ferritin light chain)
- SLC12A2 (solute carrier family 12 member 2)
- WWOX (WW domain containing oxidoreductase)
- LMO7 (LIM domain 7)
- AKAP13 (A-kinase anchoring protein 13)
- DIAPH1 (diaphanous related formin 1)
- SETX (senataxin)
- SSH2 (slingshot protein phosphatase 2)
- CDHR2 (cadherin related family member 2)
- RPS8 (ribosomal protein S8)
- IFI27 (interferon alpha inducible protein 27)
- EZR (ezrin)
- LAMA4 (laminin subunit alpha 4)
- RBM25 (RNA binding motif protein 25)
- PLSCR1 (phospholipid scramblase 1)
- MSI2 (musashi RNA binding protein 2)
- RRBP1 (ribosome binding protein 1)
- S100A6 (S100 calcium binding protein A6)
- RPL23 (ribosomal protein L23)
- GCLC (glutamate-cysteine ligase catalytic subunit)
- ETV6 (ETS variant transcription factor 6)
- DLG1 (discs large MAGUK scaffold protein 1)
- LOC102724023 (glutamine amidotransferase class 1 domain containing 3B)
- HM13 (histocompatibility minor 13)
- AGAP1 (ArfGAP with GTPase domain, ankyrin repeat and PH domain 1)
- EPHB2 (EPH receptor B2)
- RPL19 (ribosomal protein L19)
- RPL37A (ribosomal protein L37a)
- TRERF1 (transcriptional regulating factor 1)
- SAMHD1 (SAM and HD domain containing deoxynucleoside triphosphate triphosphohydrolase 1)
- POLR2A (RNA polymerase II subunit A)
- XAF1 (XIAP associated factor 1)
- ANKRD12 (ankyrin repeat domain 12)
- RPS24 (ribosomal protein S24)
- EIF2AK2 (eukaryotic translation initiation factor 2 alpha kinase 2)
- SIPA1L1 (signal induced proliferation associated 1 like 1)
- NPSR1 (neuropeptide S receptor 1)
- TRIM2 (tripartite motif containing 2)
- UBR2 (ubiquitin protein ligase E3 component n-recognin 2)
- KRT8 (keratin 8)
- S100A10 (S100 calcium binding protein A10)
- ANXA2 (annexin A2)
- HMGB1 (high mobility group box 1)
- LMNA (lamin A/C)
- FAT1 (FAT atypical cadherin 1)
- YWHAB (tyrosine 3-monooxygenase/tryptophan 5-monooxygenase activation protein beta)
- CALR (calreticulin)
- ZNRF3 (zinc and ring finger 3)
- DEK (DEK proto-oncogene)
- PCBP2 (poly(rC) binding protein 2)
- OAS3 (2'-5'-oligoadenylate synthetase 3)
- RPS3 (ribosomal protein S3)
